Organism: Homo sapiens
Source: Harmonizome dataset DeepCoverMOA Drug Mechanisms of Action
Set type: drug perturbation
Association: gene-small molecule associations by differential expression of gene following small molecule perturbation
Measurement: protein expression by mass spectrometry

High expression (98):
RPL37, MARCHF7, SPC24, TSPAN3, TMTC2, CCDC73, SYTL3, CDC25B, DUOX1, E2F2, RRM2, DNAH8, APOB, GJB3, EXO1, GRHL1, SP100, MEGF8, NIN, CADPS, NAPEPLD, JRKL, SYDE1, MINDY4, SDC1,
PRELID1, ERVMER34-1, SCARA3, PRELID3B, ACD, HMGCS1, CD63, NFE2L1, DIAPH3, CTNNAL1, ARAP2, FBXO5, PCLAF, NAV2, FAM135A, RAD51AP1, TIMM8B, ZNF525, RNF115, KIAA0586, IVNS1ABP, ALMS1, RPL26, HOXA10, AKT1S1,
RAD51, RTEL1, CREG1, TWSG1, CDCA7, ALG8, CPA4, SPC25, HELLS, PTMA, ARHGEF39, DEPDC7, MYC, CAPN6, NFE2L3, OBI1, BARD1, NR1D1, TAF4B, BRIP1, ESCO2, ZMYND19, ENDOV, CCNA1, ZNF217,
HIVEP2, BRCA1, F3, STK17B, ZBTB9, ATAD5, PLIN2, ZNF317, KBTBD6, SLC27A3, CDC6, RABEP2, BRCA2, RADX, RASA4, C5orf34, NCOA4, IFFO1, DYNC2I2, ZBTB4, CCNF, UCK1, RAC3

Low expression (99):
CDKN1A, LTAP1, KSR2, SCNN1A, SYTL2, SULF2, HLA-F, HYKK, C18orf32, COL11A1, ARHGAP44, MT-CO1, AMACR, MAPKBP1, TP53, TSKU, TMEM9, FAM219B, RABAC1, APOBEC3G, BLOC1S6, RNF7, XRCC5, HID1, PPP1R3D,
PTBP1, CES2, PRG4, ITGB1, KALRN, SDHAF4, FLII, TTC17, BCKDK, FAT1, TMEM94, ICMT, PRMT2, PPP1R15A, PSMC1, NRBF2, PSAP, SLC4A3, GDF15, VGF, GSTA1, HBA1, C19orf25, ZBTB46, HNF4A,
ADARB1, CYBC1, HEATR5A, TMED5, UGDH, TMUB2, GLTP, SDF2, IGSF8, DDAH2, FRS2, MAGEF1, ZGRF1, KCTD6, CCDC85B, TNFRSF10B, LYSMD2, SEC61B, ATP6V0D1, TGFB1, TPPP, SERPINB8, METTL22, SLC38A9, NQO2,
SLC9A7, TRAM1, APOLTP, CEP112, F8, EIF2AK3, WIPI1, ERP44, SPNS1, UBE2F, CCDC167, TIMP3, CSNK1G2, DDR1, ALG14, F2, ARHGEF3, RHBDF2, NHSL1, CYP4F11, BBS10, HOMEZ, ATL1, SLC4A11

Gene list: c-Fms-IN-3
Link: https://pubchem.ncbi.nlm.nih.gov/compound/11654378
